Gene list: CPC001 HA1E 6H-vorinostat-10.0
Species: Homo sapiens
Database: Enrichr library LINCS L1000 Chem Pert
Set type: genes differentially expressed after treatment with a drug or compound
Resource: https://clue.io/

Up-regulated or higher (207):
ABRAXAS2 ACAA2 ACKR4 ACLY ACOT11 ACOT9 ADAMTS7 AFF1 AGL AHCYL2 AKR1C2 AKR1C3 ALDH3A1 ALDH7A1 ALDOB ALMS1 ALPG AMACR ANAPC5 ANKRA2 ANXA11 AOX1 APAF1 APBA1 APBB2
APEH APLNR APMAP APOE APOOL AQP4 ARFGEF1 ARFIP1 ARHGAP28 ARID1A ARIH1 ATF5 ATF7IP ATP5PF ATP6V0E1 ATP6V1F AURKA AURKB AZGP1 BARX1 BATF BAX BMAL1 BMP10 BNIP3
BTF3P11 C2CD2L C6orf47 CA12 CACNA1D CCDC144A CCKBR CCNA1 CCR3 CCR9 CD68 CDC14B CDK13 CDS2 CFH CHMP4A CHRDL1 CIZ1 CMPK1 COCH COL18A1 COL1A1 COPS7B COPS8 COPZ2
CPNE6 CREBL2 CRH CRISP1 CRLF3 CSF2RA CTNNA1 CYLC1 CYP11A1 CYP1A2 CYP2R1 DCTN5 DDX27 DDX52 DHRS12 DIMT1 DKC1 DLEC1 DLGAP2 DMTN DNAH3 DNMT3L DRD1 DSG2 DST
EBP EHD2 EIF2D EIF3A ELK1 ELP3 ENPP1 ERG28 ESR1 ETAA1 ETF1 FAH FAM53B FBXO24 FERMT2 FPR2 FRMPD1 FRZB FUT1 FZD1 GADD45A GAL GAR1 GDF11 GINS3
GNA14 GNA15 GNAI3 GOLGA1 GOLGB1 GUCY1B1 GUCY1B2 GULP1 HBS1L HERC6 HES1 HIGD1B HLA-DRA HMOX2 HNRNPL HOMER3 HSPH1 IGHM IGSF3 IL16 IL17RC INSL4 ITGA10 ITGA2B ITGBL1
ITPK1 JAK3 KAT2B KAZN KCNA10 KCNA2 KCNQ1 KIF18B KIR3DL1 KLHL26 KSR1 LAP3 LDB1 LHCGR LILRB3 MAPKAPK3 MCOLN1 MELK MIF MTERF3 NABP2 NAXD NOTCH1 NPAS2 NPTN
NR0B1 NR0B2 NUDCD3 OAT ORC1 PAGR1 PLS1 PRKCQ PRNP PROS1 PSEN1 RADX RETREG2 RIMS2 STUM TADA3 TAF7L TAF9B TCF20 TCP10L3 TEDC2 TMEM97 TRIM2 UBE2C VCAM1
WASHC3 WSB1 ZNF451 ZNF586 ZNF813 ZNF821 ZNF862

Down-regulated or lower (149):
- DMAC2L (distal membrane arm assembly component 2 like)
- KCNA6 (potassium voltage-gated channel subfamily A member 6)
- TCERG1 (transcription elongation regulator 1)
- GABRR2 (gamma-aminobutyric acid type A receptor subunit rho2)
- APC2 (APC regulator of Wnt signaling pathway 2)
- HHLA1 (HHLA1 neighbor of OC90)
- FDFT1 (farnesyl-diphosphate farnesyltransferase 1)
- FOXI1 (forkhead box I1)
- NUSAP1 (nucleolar and spindle associated protein 1)
- EXOSC4 (exosome component 4)
- ALX3 (ALX homeobox 3)
- JPT2 (Jupiter microtubule associated homolog 2)
- LYRM1 (LYR motif containing 1)
- PRDX6 (peroxiredoxin 6)
- ARID5B (AT-rich interaction domain 5B)
- BAHCC1 (BAH domain and coiled-coil containing 1)
- HAX1 (HCLS1 associated protein X-1)
- PPP1R17 (protein phosphatase 1 regulatory subunit 17)
- ADGRE3 (adhesion G protein-coupled receptor E3)
- ADM (adrenomedullin)
- ACYP2 (acylphosphatase 2)
- HOXA11 (homeobox A11)
- GAS2 (growth arrest specific 2)
- MAPKAPK2 (MAPK activated protein kinase 2)
- NUS1P3 (NUS1 pseudogene 3)
- CYP2A7P1 (cytochrome P450 family 2 subfamily A member 7 pseudogene 1)
- DNASE1L1 (deoxyribonuclease 1 like 1)
- APBB2 (amyloid beta precursor protein binding family B member 2)
- DDX3X (DEAD-box helicase 3 X-linked)
- CCN1 (cellular communication network factor 1)
- GAA (alpha glucosidase)
- ERLIN1 (ER lipid raft associated 1)
- BCR (BCR activator of RhoGEF and GTPase)
- CDHR1 (cadherin related family member 1)
- HLA-DMA (major histocompatibility complex, class II, DM alpha)
- AP3D1 (adaptor related protein complex 3 subunit delta 1)
- GPR65 (G protein-coupled receptor 65)
- FGA (fibrinogen alpha chain)
- CRHR2 (corticotropin releasing hormone receptor 2)
- PTPN1 (protein tyrosine phosphatase non-receptor type 1)
- RBPMS (RNA binding protein, mRNA processing factor)
- CCL5 (C-C motif chemokine ligand 5)
- CCHCR1 (coiled-coil alpha-helical rod protein 1)
- DNAH17 (dynein axonemal heavy chain 17)
- ZNF10 (zinc finger protein 10)
- AKAP13 (A-kinase anchoring protein 13)
- RPN1 (ribophorin I)
- RECK (reversion inducing cysteine rich protein with kazal motifs)
- ACTR5 (actin related protein 5)
- GAPDH (glyceraldehyde-3-phosphate dehydrogenase)
- ELAC1 (elaC ribonuclease Z 1)
- AIMP2 (aminoacyl tRNA synthetase complex interacting multifunctional protein 2)
- MNAT1 (MNAT1 component of CDK activating kinase)
- COL6A1 (collagen type VI alpha 1 chain)
- AHNAK (AHNAK nucleoprotein)
- FAIM (Fas apoptotic inhibitory molecule)
- ACVR1 (activin A receptor type 1)
- KBTBD2 (kelch repeat and BTB domain containing 2)
- FASTKD2 (FASTK mitochondrial RNA regulator 2)
- FZD1 (frizzled class receptor 1)
- EIF3M (eukaryotic translation initiation factor 3 subunit M)
- CAPZA2 (capping actin protein of muscle Z-line subunit alpha 2)
- TSKU (tsukushi, small leucine rich proteoglycan)
- DDX43 (DEAD-box helicase 43)
- CSPG5 (chondroitin sulfate proteoglycan 5)
- BLZF1 (basic leucine zipper nuclear factor 1)
- ASGR1 (asialoglycoprotein receptor 1)
- EHMT1 (euchromatic histone lysine methyltransferase 1)
- ARHGAP28 (Rho GTPase activating protein 28)
- TRMT5 (tRNA methyltransferase 5)
- NPR2 (natriuretic peptide receptor 2)
- BBS4 (Bardet-Biedl syndrome 4)
- BRD4 (bromodomain containing 4)
- H3C8 (H3 clustered histone 8)
- MST1R (macrophage stimulating 1 receptor)
- DNAI2 (dynein axonemal intermediate chain 2)
- LPCAT4 (lysophosphatidylcholine acyltransferase 4)
- IL1A (interleukin 1 alpha)
- CCDC81 (coiled-coil domain containing 81)
- BGN (biglycan)
- AGK (acylglycerol kinase)
- CTNND1 (catenin delta 1)
- HRC (histidine rich calcium binding protein)
- NALF2 (NALCN channel auxiliary factor 2)
- DDX4 (DEAD-box helicase 4)
- RAC2 (Rac family small GTPase 2)
- AHSG (alpha 2-HS glycoprotein)
- ADAMTS12 (ADAM metallopeptidase with thrombospondin type 1 motif 12)
- TOP2A (DNA topoisomerase II alpha)
- MLLT10 (MLLT10 histone lysine methyltransferase DOT1L cofactor)
- CD28 (CD28 molecule)
- GUF1 (GTP binding elongation factor GUF1)
- SH3BP5 (SH3 domain binding protein 5)
- NTRK2 (neurotrophic receptor tyrosine kinase 2)
- NRXN3 (neurexin 3)
- ADCY2 (adenylate cyclase 2)
- DOK4 (docking protein 4)
- HHEX (hematopoietically expressed homeobox)
- ATP6V0E1 (ATPase H+ transporting V0 subunit e1)
- MCF2L (MCF.2 cell line derived transforming sequence like)
- B4GALT7 (beta-1,4-galactosyltransferase 7)
- FAM149B1 (family with sequence similarity 149 member B1)
- AMD1 (adenosylmethionine decarboxylase 1)
- ELF5 (E74 like ETS transcription factor 5)
- TIMP3 (TIMP metallopeptidase inhibitor 3)
- KNG1 (kininogen 1)
- CTRL (chymotrypsin like)
- ACTR2 (actin related protein 2)
- IL4R (interleukin 4 receptor)
- EPHB1 (EPH receptor B1)
- ADD3 (adducin 3)
- TUBB6 (tubulin beta 6 class V)
- CALY (calcyon neuron specific vesicular protein)
- ATP2C1 (ATPase secretory pathway Ca2+ transporting 1)
- CISD1 (CDGSH iron sulfur domain 1)
- PCM1 (pericentriolar material 1)
- KDELR2 (KDEL endoplasmic reticulum protein retention receptor 2)
- GMIP (GEM interacting protein)
- LINC01565 (long independently transcribed non-coding RNA 1565)
- SMNDC1 (survival motor neuron domain containing 1)
- RFX5 (regulatory factor X5)
- ARHGAP25 (Rho GTPase activating protein 25)
- CASP3 (caspase 3)
- EIF4A1 (eukaryotic translation initiation factor 4A1)
- FHL2 (four and a half LIM domains 2)
- FAM50A (family with sequence similarity 50 member A)
- EPHA4 (EPH receptor A4)
- HAVCR1 (hepatitis A virus cellular receptor 1)
- DTNA (dystrobrevin alpha)
- DRAM1 (DNA damage regulated autophagy modulator 1)
- ZNF395 (zinc finger protein 395)
- RNPS1 (RNA binding protein with serine rich domain 1)
- NOSIP (nitric oxide synthase interacting protein)
- CROCC (ciliary rootlet coiled-coil, rootletin)
- ATP6V1D (ATPase H+ transporting V1 subunit D)
- BMP4 (bone morphogenetic protein 4)
- TP53BP1 (tumor protein p53 binding protein 1)
- TMCO1 (transmembrane and coiled-coil domains 1)
- DAXX (death domain associated protein)
- GNPDA1 (glucosamine-6-phosphate deaminase 1)
- DOCK6 (dedicator of cytokinesis 6)
- BRF2 (BRF2 general transcription factor IIIB subunit)
- AASDHPPT (aminoadipate-semialdehyde dehydrogenase-phosphopantetheinyl transferase)
- DHX34 (DExH-box helicase 34)
- JMJD6 (jumonji domain containing 6, arginine demethylase and lysine hydroxylase)
- ARL3 (ARF like GTPase 3)
- HMCES (5-hydroxymethylcytosine binding, ES cell specific)
- CXCR4 (C-X-C motif chemokine receptor 4)
- GET1 (guided entry of tail-anchored proteins factor 1)
